Signature: ONCOSTATIN M
Species: Homo sapiens
Database: PTMsigDB
Category: sites that change under a treatment, curated by PhosphoSitePlus

Proteins with sites that go up (3):
- MAPK1 (mitogen-activated protein kinase 1): T185 up; Y187 up; PMID 11777927, 15935618, 11016927, 10925301
- MAPK3 (mitogen-activated protein kinase 3): T202 up; Y204 up; PMID 11777927, 15935618, 11016927, 10925301
- STAT3 (signal transducer and activator of transcription 3): Y705 up; PMID 15935618, 11777927, 17276988, 11016927
